# RGMA

Organism: Homo sapiens
Source: CM4AI KOLF21J CRISPRi Gene Perturbation Atlas, Harmonizome

Up-regulated genes (257):
RNASE1, PECAM1, ARX, CAPSL, HTR4, NPC1L1, TWIST1, CYS1, NOX1, SOAT2, CLEC6A, UROD, RLBP1, IRX1, PSKH2, EXOC3L4, LY6L, KLK15, OR52A5, ERVW-1, FBXO28, UBA7, OSGIN1, SHOX, MYPN,
TCP11, RFPL2, FAM228A, GP1BA, DLX4, PLEKHA5, NAF1, SLC6A4, RELN, PABPC1L2A, NTN5, IL26, METTL3, GFAP, MYF6, ACSM5, TRPM2, GPATCH4, DYNAP, STYX, NKAIN4, PCDHB10, RWDD2A, ALOXE3, RGS11,
HLA-DMB, MEIKIN, MYL10, IFIT1B, EOMES, AVPR1A, TEX46, CIB4, SFTPB, LRRC3C, GPR84, VCX, DHRS7, CDH5, DMTN, TAFA3, TGOLN2, SLC22A13, CCM2, GLIPR1L2, PAIP2B, TMEM100, ZSWIM5, ALDH18A1, CTSF,
CES4A, RNF133, MRLN, PCDHB9, NUP153, MYOM3, CDHR4, BTNL9, TARS3, GPBAR1, ALKAL1, LY6G6C, IGFL2, CPA3, MAGOHB, TLX2, ADTRP, GDF7, PIEZO1, SCN10A, CALHM5, SLAMF9, MPIG6B, EME1, MLC1,
ABHD15, ISL2, HBG2, BHLHE40, FAM177B, VAMP7, PTGFR, ESAM, CRYGB, SMCO1, RNF227, DTL, PDE6A, MEIOSIN, EPC2, CHRNG, BOLA2B, CFAP119, SULT2B1, SPMIP3, ZC3H12D, VWA3A, CDCA4, POU3F2, SUN3,
CHRNA2, RGS8, TRIP10, DAZAP2, AMACR, RASA3, RASGEF1A, IFITM10, DUS1L, BFSP2, GREM2, RTP3, ZNF843, MAP4K1, GMNC, ARHGEF15, PTPRB, PCDHGA10, KCNK15, SAA1, SCN2B, TRPV5, RHOJ, TCL1A, ERICH3,
CFAP74, GLIS1, RGS9BP, ASB9, CLCNKB, ATG9B, FGL2, CRYBB3, CHRDL2, SPNS3, CDH17, PNLDC1, MUC6, SHQ1, CDCP2, S100G, ST6GALNAC1, METTL25B, NXPE1, ZMYND12, PODN, LCN12, NPIPA9, MEPE, TMPRSS11A,
GPR55, CAPN9, ZNF232, TAF15, IER5L, LTF, HNRNPF, EMC2, TMC2, C6orf58, CDKN2B, ETV7, TRAF3IP3, CNNM1, FAM151A, ZFAND1, MUC15, CIDEA, ZNF189, CPHXL2, CCDC116, TKTL2, APOB, HSF5, CATSPER3,
THSD1, CEP83, STRIT1, HIC1, PAX3, THEMIS, NOTCH2NLR, RBL2, RGS13, SPINK6, PPP1R14C, CORO6, SLC22A10, OR56A4, RASSF2, TTPAL, SLC10A5, GALR3, BIN2, MUC1, REEP4, CHCT1, GDNF, SPMIP7, GNA15,
WNT4, DBT, SHC4, CNOT3, CYP2E1, MYH13, SIKE1, ZFP28, ABHD17B, UGT2B4, NFIX, BTG1, SELPLG, RPA4, CFAP54, TLR8, GUCY2F, LILRB3, CACNA2D4, SERPINB5, CFAP97D1, ALKBH3, PDGFB, GATA2, MX1,
ODAPH, REN, VN1R2, TSGA13, PCDHGA11, NUPR1, RNASE6
